Set: Mitomycin C-0.5 mg/kg in Saline-Rat-Liver-0.25d
Species: Rattus norvegicus
Database: Enrichr library DrugMatrix
Set type: genes differentially expressed in rat or human cells and tissues after a compound
Resource: https://ntp.niehs.nih.gov/drugmatrix/

Up-regulated or higher (262):
Gc, Dnajc3, Rrp7a, Mgst1, Arf4, Smim14, Capn15, Ctsh, Rrbp1, Alb, Cpt1a, Eif4g2, Gsr, Nudt4, Cops9, Atp5mc1, Marchf6, Foxa3, Ddc, Mrps18b, Scn4a, Ywhag, Dio1, Cxcl1, Syvn1,
Serpind1, Serpini2, Pcmtd2, Vmp1, Ghdc, Serpina3c, Pdk1, Rps15, Ldha, C3, Akap4, Acadvl, Ibsp, Ang, Ppp4r3a, Apoa1, Nqo1, Il6r, Khk, Asgr2, Stat3, Sert1, Suclg1, Apoo, Pnpla2,
Mrps5, Med1, Baat, Slc37a4, Uqcrh, Rack1, Slc38a3, Pkdcc, Rpl12, Vps51, Pigu, Tacr1, Selenop, Rida, Hspa8, Serpina3n, Gch1, Os9, Rcl1, Cdo1, Ebp, Chst10, Sephs2, Nupr1, Pgk1,
Akr7a3, Ybx1, Dapk1, Glod5, Sigmar1, Psmb4, Rpsa, Cpq, Lipc, Agt, Uqcrc2, Fndc3b, Rpl35a, Gk, Hhex, Lamtor2, Esd, Tpt1, LOC679725, Ppp1r3c, Selenbp1, Ssr2, Zfhx4, Fam111a, Mrps35,
Fads1, Lrp1, Gclc, Serp1, Hspa5, Polg2, Tnf, Pon1, Asic3, Lage3, Cyp1a2, Ldhal1, Galnt2, Retreg1, Apoc1, Ugt2b15, Icam1, Itih4, Eci3, Acp3, Pcsk7, Serpina3m, Atp5mf, Bach1, Dusp2,
Ppcs, Fetub, Nlgn2, Nptxr, Rad23b, Mag, C4bpb, Pxmp4, Pabir1, Fmo3, Psmd3, Papss1, P4hb, Adh1c, Mvd, Ran, Bsg, Ugdh, Adra1b, Fmo1, Hmgcr, Pon2, Fgb, Proc, Gne,
Ndufaf8, Tmed2, Sult2a1, Asgr1, Stmp1, Gadd45a, Rpl29, Msmo1, RGD1565157, Azgp1, Rpl32, Fth1, Ninj1, Tmem205, Sc5d, Slc10a1, Pet100, Tnfsf12, Plbd2, Kti12, Mogs, Pklr, Hadh, Nipsnap3a, Immt,
Tars1, Clcn1, Ephx1, Lurap1l, Banf1, Adora3, Acox1, Rps3a, Upb1, Atp6v0e2, Taldo1, Sqor, Smad5, Emc3, Inhbe, Rps17, Eif2s2, Apoa5, A2m, Sult1a1, Mfsd2a, Inpp5f, Popdc2, Farsb, Chpt1,
Fabp1, Mmp2, Pxmp2, Fmo5, Faap24, Aox1, Pbld1, Comt, Shmt2, Msrb1, Atp5f1c, Cyp7a1, Decr1, Rdh16, Rnase4, Cyp51, Gjb1, Cldn3, Rpl6, Mgat3, Perp, Rps8, Tmem150a, Rab5if, Gdi2,
Trappc6a, Pts, Rps10, Hadhb, Katnbl1, Mvk, Gabarap, Uso1, Cyb5a, Sars1, Pigr, Manf, Cyp3a23-3a1, Clta, Cyp2j3, Ccl22, Mtarc1, Acly, Cpn1, Enc1, Akr1a1, Cyp3a18, Serpina11, Ppp2ca, Pck1,
Pc, Cyp4f6, Atp5f1a, Pecr, Kcna2, Kmt2b, UGT1A6, Gstm1, Psmb10, Araf, Hmga2, Tat

Down-regulated or lower (338):
Vdac3, Ankrd46, Xpo7, Pttg1ip, Mrpl16, Grpel1, Cyp2a2, Lhpp, Cib2, Ndufb10, Gnmt, Ndufb5, Atp13a1, Adi1, Myd88, C1qc, Txn1, CES5, Dnajc24, Retsat, Urah, Bola1, Itih3, Clec4f, Tspan12,
Yipf5, Ube2b, Hnrnpm, Rbm8a, Ndufb8, Rnls, Ndufb11, Babam2, LOC685548, Cyp2e1, Cyp2c22, Cdh17, Urod, Atp6v1c1, G0s2, Nnt, Dnase1l3, Cul3, Fasn, Sec11a, Rarres2, Cd74, Ctsf, Acox2, S100a16,
C13h1orf115, Cdh1, Sult1e1, Klf9, Pdia4, Psmc1, Fbxw5, Pnpt1, Nfe2l2, Ccl6, Mgat4b, Tbca, Washc3, Herpud1, Tmed9, Tyrobp, Slc25a20, Cmc1, Ndufa5, Pip4p1, Scp2, Wdr13, Csde1, Mbl1, Arl1,
Psmb7, Acads, Sds, Slc25a10, Pdia3, Pdia5, Cdc50a, Usp3, Echs1, Ubl4a, Orm1, Vtn, Haao, Psmb9, Acy1, Enpep, Fbxo7, Timm23, Plpp3, Amfr, Tmem218, Slc22a18, LOC100910973, Cp, Fcf1,
Slc27a2, Plg, Mpp1, Acp2, Nrep, Psma5, Apoa2, Hprt1, RGD1564906, Spcs3, Pxylp1, Stap2, Mrpl32, Mtarc2, Anapc5, Ube2l6, Adipor2, Selenof, Mat1a, Aldh3a2, Cycs, Fbp1, Use1, Gstp1, Thnsl2,
Ndufa3, Rbp1, Arhgef19, Adh4, Cops4, Ces1c, Hexa, Psmb3, Lcat, Zfp36l1, Pitpnb, Mgmt, Eif5, Psmd9, Clybl, C18h18orf32, Mst1, Unc5a, Emc10, Cfi, Yipf1, Serping1, Nme2, Rps6, Crem,
Naxe, RT1-Da, Stat2, Osbpl9, G6pc1, Kynu, Ugp2, Psme4, Tmed7, Mrpl15, C1h11orf58, Cdc42, Lias, Rpl23, Ces1e, Bcap31, Erlin1, Aph1a, Fkbp11, Cuta, Fbxo9, Psma6, Acsl4, Acaa1b, Lmbrd1,
Dus1l, SULT1C1, Pmpca, Kat2b, Srd5a1, Dis3l, Hsd17b6, Gbe1, Dnpep, Fcna, Sparc, Rdm1, Mocs1, Ca3, Cox14, Npm1, Usp18, Atp5po, Oas1k, Tmbim6, Pnrc1, Nit2, HSD3B, Rps11, Tst,
Naxd, Rps19, Acsl1, Aif1, Churc1, Swi5, Abcc6, Phb2, Polr2i, Gars1, Pgrmc1, Akr1c14, Acaa2, Psmg1, Bckdhb, Pah, Apoe, Hsd3b7, Slc40a1, Adtrp, Stac3, Rbm25l1, Nr1h4, Dram2, Ftcd,
Tollip, Dnajc15, Eif2s1, Mpc1, Ncl-ps1, Enpp1, Ltap1, Nme3, Sub1, Rnf10, Prph, Rnaset2, Fh, Hacd2, Inpp5d, Cideb, Mtch2, Hao2, Isca2, Unc50, Desi2, Mrps7, Lamp2, Ppp2r1b, Nudt16l1,
Psma4, Tram1, Snrpel1, Map2k5, Gucy1b2, Atp5pb, Timm8a1, Ethe1, Cpb2, Ctdsp1, Fcgrt, Alas2, Txnip, Psme1, RGD1565889, Clpx, Mrpl28, Ndufs7, Cd1d1, Eef1b2, Rcbtb2, Carhsp1, Dpys, Hspe1, Creg1,
Grhpr, Prdx4, Xirp1, Serpina10, Ostf1, Rab38, Igfbp3, Prdx2, Cbr4, Tm9sf2, Uxt, Acadl, Sdf2l1, Cyp2c6, Nit1, Cyp2f4, Paxx, Nudt7, Inmt, Akr1c3, H1f0, Lamp1, Rex1bd, Hp, C2,
Sod1, Abcb11, Tent2, Cth, Nudt16, Tmem176a, Fam98a, Pemt, Mrfap1, Cd302, Ankrd13c, Xylb, Tmem223, Itm2c, Ppa1, Rab11a, C9, Tmem50a, Cd63, Ctss, Ppp1ca, Rps20, Anp32a, Wtap, Nipsnap1,
Hacl1, Aadac, Psme2, Vps25, Furin, Reln, Tcp1, Cavin3, Sod2, Gsta2, Cyp2c11, Nedd8, Slc2a2
